# Triamcinolone_COLO 205

Organism: Homo sapiens
Source: Harmonizome dataset Tahoe Therapeutics Tahoe 100M Perturbation Atlas
Set type: drug perturbation
Association: gene-drug perturbation associations by differential expression of gene following drug perturbation
Measurement: gene expression by RNA-seq

Triamcinolone perturbation in COLO 205 cell line (Tahoe Therapeutics)

Increased expression (100):
- LMO7 (LIM domain 7)
- DNAJC15 (DnaJ heat shock protein family (Hsp40) member C15)
- EGR1 (early growth response 1)
- SPTBN1 (spectrin beta, non-erythrocytic 1)
- LRCH1 (leucine rich repeats and calponin homology domain containing 1)
- SHB (SH2 domain containing adaptor protein B)
- MYH9 (myosin heavy chain 9)
- AKAP13 (A-kinase anchoring protein 13)
- MYO1E (myosin IE)
- SIPA1L2 (signal induced proliferation associated 1 like 2)
- EZR (ezrin)
- MLPH (melanophilin)
- EFNB2 (ephrin B2)
- FAT1 (FAT atypical cadherin 1)
- GCLC (glutamate-cysteine ligase catalytic subunit)
- SEPTIN9 (septin 9)
- ANXA2 (annexin A2)
- SMAD3 (SMAD family member 3)
- LPP (LIM domain containing preferred translocation partner in lipoma)
- VEGFA (vascular endothelial growth factor A)
- AREG (amphiregulin)
- EXT1 (exostosin glycosyltransferase 1)
- RNF213 (ring finger protein 213)
- STK24 (serine/threonine kinase 24)
- ATP11A (ATPase phospholipid transporting 11A)
- SLC12A2 (solute carrier family 12 member 2)
- ITGA6 (integrin subunit alpha 6)
- EEF2 (eukaryotic translation elongation factor 2)
- TJP1 (tight junction protein 1)
- EPHB2 (EPH receptor B2)
- BCL2L1 (BCL2 like 1)
- DUSP10 (dual specificity phosphatase 10)
- IGF1R (insulin like growth factor 1 receptor)
- DIAPH1 (diaphanous related formin 1)
- CYP3A5 (cytochrome P450 family 3 subfamily A member 5)
- JUN (Jun proto-oncogene, AP-1 transcription factor subunit)
- IMMP2L (inner mitochondrial membrane peptidase subunit 2)
- PPP1R15A (protein phosphatase 1 regulatory subunit 15A)
- PADI1 (peptidyl arginine deiminase 1)
- MYO5B (myosin VB)
- MGAT5 (alpha-1,6-mannosylglycoprotein 6-beta-N-acetylglucosaminyltransferase)
- DSPP (dentin sialophosphoprotein)
- FOS (Fos proto-oncogene, AP-1 transcription factor subunit)
- EPHA2 (EPH receptor A2)
- RALGAPA2 (Ral GTPase activating protein catalytic subunit alpha 2)
- APP (amyloid beta precursor protein)
- SH3PXD2A (SH3 and PX domains 2A)
- PRSS22 (serine protease 22)
- STS (steroid sulfatase)
- CTNNB1 (catenin beta 1)
- B4GALT5 (beta-1,4-galactosyltransferase 5)
- HIVEP2 (HIVEP zinc finger 2)
- CDHR2 (cadherin related family member 2)
- SLC2A1 (solute carrier family 2 member 1)
- MPRIP (myosin phosphatase Rho interacting protein)
- C6orf132 (chromosome 6 open reading frame 132)
- HUWE1 (HECT, UBA and WWE domain containing E3 ubiquitin protein ligase 1)
- MACF1 (microtubule actin crosslinking factor 1)
- ITGA2 (integrin subunit alpha 2)
- FHIT (fragile histidine triad diadenosine triphosphatase)
- KIF16B (kinesin family member 16B)
- TPM3 (tropomyosin 3)
- BAIAP2L1 (BAR/IMD domain containing adaptor protein 2 like 1)
- MX2 (MX dynamin like GTPase 2)
- SRRM2 (serine/arginine repetitive matrix 2)
- TRERF1 (transcriptional regulating factor 1)
- SUPT6H (SPT6 homolog, histone chaperone and transcription elongation factor)
- KRT18 (keratin 18)
- MCL1 (MCL1 apoptosis regulator, BCL2 family member)
- PLSCR1 (phospholipid scramblase 1)
- IGF2BP2 (insulin like growth factor 2 mRNA binding protein 2)
- EPB41L1 (erythrocyte membrane protein band 4.1 like 1)
- HNRNPU (heterogeneous nuclear ribonucleoprotein U)
- ERN1 (endoplasmic reticulum to nucleus signaling 1)
- ITGA3 (integrin subunit alpha 3)
- PDZD8 (PDZ domain containing 8)
- MYH14 (myosin heavy chain 14)
- DUSP16 (dual specificity phosphatase 16)
- DOCK1 (dedicator of cytokinesis 1)
- PHF3 (PHD finger protein 3)
- FEM1C (fem-1 homolog C)
- USP9X (ubiquitin specific peptidase 9 X-linked)
- MAP3K5 (mitogen-activated protein kinase kinase kinase 5)
- TMC5 (transmembrane channel like 5)
- BTBD9 (BTB domain containing 9)
- EIF4G1 (eukaryotic translation initiation factor 4 gamma 1)
- ST14 (ST14 transmembrane serine protease matriptase)
- NIBAN2 (niban apoptosis regulator 2)
- MACC1 (MET transcriptional regulator MACC1)
- TSC22D1 (TSC22 domain family member 1)
- RIGI (RNA sensor RIG-I)
- WNK1 (WNK lysine deficient protein kinase 1)
- ETV6 (ETS variant transcription factor 6)
- MX1 (MX dynamin like GTPase 1)
- ELOF1 (elongation factor 1)
- ARGLU1 (arginine and glutamate rich 1)
- NCOR2 (nuclear receptor corepressor 2)
- RBM47 (RNA binding motif protein 47)
- DST (dystonin)
- DHX15 (DEAH-box helicase 15)

Decreased expression (100):
HSP90B1, TPT1, RHOBTB3, GAPDH, PTMA, HSPA5, LYZ, TXNIP, PARP14, UBC, SCD, ATP1B1, ZMYND8, FNDC3A, PERP, P4HA1, ERO1A, FTL, B2M, RPS6, DSTN, PDIA3, CTSD, RPL34, RPS24,
RPL35A, GNAS, GCC2, FNIP1, XAF1, NT5C3A, DIAPH3, HLA-A, S100A6, VDAC1, AP3B1, TOP2A, IFI27, NUCKS1, STAT1, NCKAP5, SMC4, WASF2, CD46, EGLN3, UBE2B, RUNX1, ZKSCAN1, NUCB2, HLA-E,
LY6E, ZFP36L1, RPLP1, ANKHD1, ZBTB20, EIF1, SP100, ZNF609, IRF2BP2, CSTB, HLA-B, VOPP1, IFI6, PIAS1, ARID4B, RPL12, MPHOSPH8, PTEN, COPB2, HLA-C, ABLIM1, RAB2A, CENPF, AGR2, EPCAM,
EHF, TMSB10, TMEM165, NPSR1, NRIP1, TSC22D2, RBM25, EPB41, TMEM263, HMGB1, ARL6IP1, PCK1, RNF149, H1-0, MTDH, H3-3B, STAU1, STARD4, TSHZ2, RPS23, PRRC1, RTN3, ARHGAP12, CD164, ZMYM2
